Organism: Homo sapiens
Source: Harmonizome dataset Sci-Plex Drug Perturbation Signatures
Set type: drug perturbation
Association: gene-drug perturbation associations by differential expression of gene following drug perturbation
Measurement: gene expression by RNA-seq

Increased expression (500):
ALDH3A1, MDM2, TXNRD1, ABTB3, MYOF, TNS3, ANXA4, IMMP2L, CA12, MAP1B, ALDH1A1, SIPA1L3, AOPEP, PAPPA, KRT8, DST, MAML3, IGF1R, PCDH9, BCAS3, PLCB4, UBE2H, EFNA5, ITGA3, ABCC1,
TRAM1, WWTR1, PTPRJ, EXOC6B, PTGR1, ABCC3, SPTBN1, MAP7, EIF4G3, AHNAK2, RBPMS, PDZD8, SMAD3, THSD4, KRT18, ATP2A2, GSK3B, MSI2, EPB41L4A, TPD52L1, SRGAP1, MBNL1, COL4A5, GULP1, SCD,
TBC1D5, CHORDC1, TEAD1, PTPRM, NCOA3, SGCD, NPAS2, FLNA, RAB10, CCND3, ABCC2, ACYP2, TMEM131, NRCAM, MBD5, PDE3A, DIP2B, SMIM14, ASPH, HERC4, BMPR2, ROCK2, RHOQ, ASTN2, IKBIP,
PPIB, CUEDC1, ABL2, SERPINE1, KMT2C, PLCB1, GCNT2, LPP, ZBTB20, WDR44, PPP3CA, CAPN2, MEGF8, HECW1, HIF1A, ANXA2, BABAM2, AKR1C2, NBEA, CD81, TNFRSF1A, GLIS3, XPR1, ANO10, CACNA2D1,
CYB5B, PARD3, KYNU, GATAD2B, MYO10, NT5C2, RASSF3, CMIP, ASCC3, KRT7, CYRIB, MAPK14, EVI5, XPC, FTL, AGR2, SFTPA2, TM7SF3, DOCK1, ARHGAP24, ATP8B1, ATXN10, PTK2, DNHD1, PRSS23,
ZFAND3, LGALS3BP, NFIA, ARB2A, ASAP1, BLTP1, CELSR1, ANXA1, FMNL2, EPB41, MED13L, ATRN, FRAS1, MAP4K4, TMCC1, FGD4, ADGRG6, SBF2, AUTS2, GCNT3, ITFG1, MAP3K13, CEP350, RFX7, PCSK5,
ALCAM, INPP4B, PRPSAP2, RPS27L, DENND1A, EXOC4, YAP1, LYRM4, FOXK2, CHCHD3, USP49, DDB2, NRG1, CYP4F3, TGFBR2, NDUFAF6, SVIL, LARP1, NBEAL1, AFF1, REV3L, FADS2, TP53BP1, CANX, PACS1,
PARD6B, IDE, RORA, FLNB, CLEC16A, PATJ, LRP6, KDM4C, SPATS2, CREB3L2, MYEOV, SH3D19, SMG1, LATS1, RPL37A, CYFIP1, B4GALT5, CPPED1, RDH11, CALR, NAT8, EGFR, RPLP1, PDGFD, HMOX1,
AHCYL2, APPBP2, BFAR, N4BP2L2, DLG1, PPP4R3B, TBCE, PSME4, CPEB4, CYFIP2, SLC7A11, LASP1, DRAM1, KRCC1, BAX, SMG6, SRC, SESN2, IFT81, NOL10, ARID4A, TRIM66, RBFOX3, ZMYND8, CEMIP2,
LDAH, PCCA, KDM3B, BCL2L1, STAT6, PLCE1, SULF2, PLD5, LAMA4, PPM1D, RNF43, EEPD1, PRAG1, DGKG, SENP6, ARHGAP22, AKAP13, ALPK2, LHFPL2, KRT19, MYLK, SLC6A6, TANC1, SKAP2, PBX1,
DNAJC13, LRP5, STIM1, R3HCC1L, LACTB2, NUDCD3, AGPS, ENOX2, LPIN1, PREPL, RNF13, FBXW2, ARHGAP18, SDC1, SH3PXD2B, CCNI, PDE1C, SNRPD2, CES2, PDE4D, BLVRB, RBMS1, DNAH14, HSPG2, TP63,
PARN, IGSF11, PACSIN2, MARK4, PTBP2, RALGAPB, OPA3, GSDME, UPF3A, AMBRA1, MKRN1, SIK3, SSR2, SQSTM1, KPNA1, DAG1, RPAP2, KDM4B, PPFIBP1, VPS13C, NCOA2, GOLGA4, RPL31, ACLY, ADAMTS7,
TSC2, UBAP1, STX12, FBXO16, SPATS2L, TRIML2, MINK1, KDELR1, HIBADH, GOLGA1, NLGN4Y, GPC6, MAML2, EPS15, KDM2B, HLA-E, WDR72, GPATCH2, FMN1, TBCA, ABTB2, KIF1B, AARS1, SLC39A6, SUMF1,
CXXC1, SEL1L3, FBXO22, BMP1, AEBP2, TMEM135, TATDN3, SLIT3, CPEB2, IGF2R, CAVIN1, DENND2B, EIF3I, NEDD4, NEK9, ZRANB2, DCDC1, TRAK1, ZSWIM6, EPS8L2, HSD17B14, CUL2, FARS2, ZNF48, PLCXD2,
GRN, SYNJ2BP, MAP4, MATN2, FOXK1, CBX1, COX7A2, NUMB, TXNL1, ADAM9, AP1S3, PPIP5K2, YIPF4, ZMYM2, YEATS2, CPNE4, RBMS2, ANKIB1, PCED1B, SEC31A, RBFOX2, ZFP64, BBS4, MFSD6, MAGI3,
DHX34, IP6K2, FUBP3, WDPCP, RPRD2, SLC38A6, TBCK, PCNX2, AKR1C1, HACD3, EPB41L1, TRRAP, ERN1, EI24, FGFR1, USP32, MRPL42, KATNBL1, CTDSPL, ANXA7, MAP3K1, MFGE8, NUBPL, ORC4, DBN1,
LCLAT1, STMP1, ITGB4, CNTRL, ZP3, VPS8, MRTFA, SIL1, CADPS2, ITCH, GSTP1, SNX13, ZFYVE16, CDC42BPA, TSEN2, CRTC3, BBS9, SCFD1, EIF3H, ANXA5, CLIP4, PDE7B, CTSD, EDN1, CEP83,
FBXW4, SUPT5H, CPNE8, TNFAIP8, TCF7L2, MYCBP2, UBE3D, ATXN7L1, PYGB, AADAC, SREBF2, NPRL3, KDM6A, DHX36, UBE2E1, KIAA0319L, ZNF367, COPA, SEMA3A, SARS2, PLAAT3, ST8SIA4, TCP11L2, TTC7A, MARK3,
MFHAS1, PNPLA7, MZT2B, KIAA0753, TTBK2, MRTFB, ACTA2, HMGCL, EPS15L1, TBC1D4, CATSPERB, PXDN, COL5A2, PSMB7, XYLB, NTN4, PRKAA1, LNPEP, GALNT18, ZNF235, PDK4, SRP72, CASTOR2, WDR12, ARMH1,
TTC23, PGRMC2, NME7, STX1A, FNBP4, PIP5K1A, TRERF1, CASK, MECR, LRBA, RFX3, INTS4, FAM222B, RNF121, CCDC80, URB1, GALNT10, SEL1L, NLN, SLC38A7, NPEPPS, ARK2N, MBD4, ATP5MC1, NRP2

Decreased expression (500):
MTUS1, MKI67, TPM4, PRKDC, LPGAT1, CNTN1, MUC5AC, JMJD1C, CENPF, TBC1D8, TOP2A, CSGALNACT1, MUC5B, PDLIM5, GPCPD1, SLC23A1, PSD3, SLC7A5, HSP90AA1, CACNA1D, PMEPA1, PKM, FAF1, XPO1, BRIP1,
GPRC5A, RHPN2, VMP1, HNRNPU, UBL4A, SMC4, ACTG1, ARHGAP26, RPS5, GAPDH, CRIM1, IRS2, KANSL1, RBL1, FN1, SLC12A2, BAIAP2L1, CUX1, BMPR1B, NUCKS1, THSD7A, MYO19, ERC1, GSPT1, CP,
FCGBP, POLA1, MCU, TACC2, USP36, NFE2L2, ARHGEF28, WNK1, MCM4, EGLN1, SGMS1, TFPI, SPIDR, EML4, ITGB1, RPS8, NPLOC4, EEF2, IQGAP1, CKAP5, JPT1, EXOC6, ARHGAP11B, FTH1, KNTC1,
ZCCHC7, ATP2B1, MKLN1, POGZ, TPX2, NBAS, SCAF11, DNMT1, SET, ERRFI1, FGA, KIF18B, LUC7L3, NECTIN2, PTPN12, CSTPP1, RERE, FANCI, RPL15, LGR4, P3H4, RNF19A, ASPM, TMSB10, PHLPP1,
TCF25, LDHA, YWHAE, TM4SF1, FGB, CCDC88A, UBE3C, AKR1C3, LUC7L, HECTD4, NSD2, RPLP2, MAP3K2, GRAMD1B, HSP90B1, SMCHD1, SETD5, PON2, GNPDA1, SAE1, CNTNAP3B, ZNF609, PUM2, TMBIM6, CNKSR3,
BSG, AKAP12, GCLC, CKAP4, VASP, HDAC8, USP37, HSP90AB1, RPS3, KIF11, NQO1, KIFC3, ARHGAP5, EXT1, PLEKHA6, HM13, PAPSS2, RPL38, RICTOR, RTN4, KLF13, DDX46, EPHX1, CRK, DNAJC1,
STK24, TRAPPC9, KMT2A, GEN1, SMIM44, GPATCH8, DENND5B, THOC2, SNAP25, VKORC1L1, IGFBP3, KIF14, RBM39, IL6ST, DDX56, ANAPC5, PSMD11, PDE8A, NFIB, XIAP, WWOX, HNRNPA2B1, FANCA, MBTD1, XRCC5,
NUP88, RPS6, TUBA1B, TUBGCP5, NEO1, OPHN1, RPN1, RPS6KA3, AHI1, ACACA, CMSS1, SNRNP70, PRELID2, DTNB, CSNK2A2, ATXN2, PFN1, LIN52, ZSWIM7, NPM1, TM4SF4, GBE1, SPAG9, PRC1, SHTN1,
TTC28, SREBF1, DCBLD2, VIM, DHRS3, MIS18BP1, BRCA1, RAB11FIP3, WAC, RPS11, CENPE, SLC22A3, GRAMD1A, OLA1, SETX, ARMH3, HNRNPF, VPS72, PLAUR, NCAPG2, SLC25A2, NOSTRIN, ARF4, ARHGDIA, EFTUD2,
ARID1A, SMARCC1, SMC6, POTEF, DIAPH3, R3HDM1, NR4A1, PHGDH, PRR11, CCAR1, SEPTIN11, MDN1, SCAF8, ANKRD17, ETF1, RNGTT, GLG1, ESYT2, UBE2Z, P4HB, STRN3, ATAD2, RABL6, SRFBP1, ANP32B,
CALU, HNRNPC, RALGAPA1, NONO, CCT4, HJURP, SIN3A, TPI1, ZFHX3, SERINC5, RHOBTB1, PBRM1, ASXL1, RPS19, ATP13A3, SLA2, NUP98, BRI3BP, SLC1A5, NR2F2, FAM107B, PLEKHH2, SND1, MSH2, STRN,
B4GALT1, HPCAL1, ACSL3, HSPD1, HMGA1, ARID2, ATAD5, RBM6, CHN1, CEP112, ARL15, SBNO1, NINL, TICRR, CLASP1, CNNM1, IER3, TOP6BL, COL4A4, LIN9, TMEM165, SLC25A13, RAPGEF1, NOP58, UBR4,
POU2F1, HELLS, OSBPL10, KANK1, CAPZB, LETMD1, POLK, DHX15, SLC4A7, DBF4B, CEP192, SERPINA2, FAR1, SREK1, WDHD1, RIOK3, KIF13A, TUBB, THRAP3, MGLL, CBX5, PPP6R3, RBMX, MISP, EZH2,
MAPK1IP1L, MAP3K20, GTF3C2, FLVCR1, INTS7, DTL, NKTR, TNPO3, ASAP2, AKAP10, HNRNPUL1, RETREG3, PCGF6, TRIO, MAPK6, NF1, SHMT1, BRD4, MORF4L1, SLC38A2, CNTLN, EIF5B, LOC112694756, ECT2, MYADM,
ECE1, DNAJC22, RAB33B, VPS54, USP53, SPPL3, ILF3, RBBP7, FGG, ATE1, PRPF6, ALS2, NUP155, OGDH, TENT2, TMEM181, PRPF3, TOM1L1, GNB5, DPYSL2, SEMA3C, CTDSPL2, SNRPB, KPNA6, ANLN,
GOLGA2, COG7, RRP1B, PABPC1, RB1CC1, MESD, ANKRD11, TAOK1, CHCHD2, HSPA8, ABI2, LARP4B, HACD1, MAN2A1, RARRES1, SENP1, TLK2, SYNE2, SINHCAF, MTDH, USP54, RSF1, NUP210, BLM, ZNRF1,
FAM177A1, TP53, LRIF1, ELF2, CTCF, SMC3, PDS5A, CARNMT1, RBBP4, WDR62, MYO5C, RNF130, RPL8, FOXJ3, BIRC6, POLR1A, RNF149, DNMT3A, FAM20B, PLD3, NUP107, ATP1B3, KCNT2, PDIA5, ZNRF3,
MSH3, CEP290, YY1, QRICH1, VPS53, CCDC138, MCM10, CSE1L, SIK2, LIMCH1, RPL27, COPE, SLC7A1, YWHAG, SLC25A37, TOP1, PPP1CB, EGR1, RSRC1, RNF213, KLF3, NCAPD2, AKR1B10, HSD17B11, RAP1B,
CBL, TMEM248, LCOR, TBX18, ARL5B, HNRNPD, SMAD2, SURF4, TRIM26, EPB41L5, SKIL, PGK1, EIF2S3, TNPO1, RNF34, IARS1, MORF4L2, SLC3A2, BCLAF1, NOVA1, BMP6, CHPT1, NUDC, DIAPH2, LDLRAD3,
SMG7, CASP8AP2, AGTPBP1, SF3B3, MRPS27, TRIM28, VRK1, RPS16, EIF3A, COX5A, PTGES3, SCLT1, ZNF331, METTL16, CNOT9, TTC39C, YAF2, HDAC2, TMEM184B, RCOR1, CCSER2, DDX5, TAF1B, GALNT14, ETHE1

Gene list: A549_SNS-314 Mesylate_1µM_24h
SNS-314 Mesylate 1µM perturbation in A549 cell line at 24h timepoint (Sci-Plex)
